Organism: Homo sapiens
Source: Harmonizome dataset LINCS L1000 CMAP Signatures of Differentially Expressed Genes for Small Molecules
Set type: small molecule perturbation
Association: gene-small molecule associations by differential expression of gene following small molecule perturbation
Measurement: gene expression by L1000 assay

Increased expression (128):
- 1060P11.3
- A2M (alpha-2-macroglobulin)
- AAMDC (adipogenesis associated Mth938 domain containing)
- ABCA1 (ATP binding cassette subfamily A member 1)
- ACKR3 (atypical chemokine receptor 3)
- ADD3 (adducin 3)
- ADH1B (alcohol dehydrogenase 1B (class I), beta polypeptide)
- ADIPOQ (adiponectin, C1Q and collagen domain containing)
- ALDH5A1 (aldehyde dehydrogenase 5 family member A1)
- ANGPTL2 (angiopoietin like 2)
- AQP1 (aquaporin 1 (Colton blood group))
- ATF3 (activating transcription factor 3)
- ATP2B1 (ATPase plasma membrane Ca2+ transporting 1)
- ATP2B4 (ATPase plasma membrane Ca2+ transporting 4)
- ATP6AP1 (ATPase H+ transporting accessory protein 1)
- BHLHE40 (basic helix-loop-helix family member e40)
- CADM1 (cell adhesion molecule 1)
- CAMK2N1 (calcium/calmodulin dependent protein kinase II inhibitor 1)
- CCL20 (C-C motif chemokine ligand 20)
- CCL5 (C-C motif chemokine ligand 5)
- CD9 (CD9 molecule)
- CD99 (CD99 molecule (Xg blood group))
- CEP70 (centrosomal protein 70)
- CFB (complement factor B)
- CFI (complement factor I)
- CLEC3B (C-type lectin domain family 3 member B)
- COL11A1 (collagen type XI alpha 1 chain)
- COL5A2 (collagen type V alpha 2 chain)
- COL6A1 (collagen type VI alpha 1 chain)
- CPB1 (carboxypeptidase B1)
- CPE (carboxypeptidase E)
- CTSK (cathepsin K)
- CTTN (cortactin)
- CXCL8 (C-X-C motif chemokine ligand 8)
- DEPTOR (DEP domain containing MTOR interacting protein)
- DHRS2 (dehydrogenase/reductase 2)
- DKK3 (dickkopf Wnt signaling pathway inhibitor 3)
- DSP (desmoplakin)
- DYNLT3 (dynein light chain Tctex-type 3)
- ECM1 (extracellular matrix protein 1)
- ECM2 (extracellular matrix protein 2)
- EGFL6 (EGF like domain multiple 6)
- EGR1 (early growth response 1)
- ERBB4 (erb-b2 receptor tyrosine kinase 4)
- FABP4 (fatty acid binding protein 4)
- FCGR2B (Fc gamma receptor IIb)
- FEZ1 (fasciculation and elongation protein zeta 1)
- FHL1 (four and a half LIM domains 1)
- FOS (Fos proto-oncogene, AP-1 transcription factor subunit)
- G0S2 (G0/G1 switch 2)
- GADD45B (growth arrest and DNA damage inducible beta)
- GPM6A (glycoprotein M6A)
- GPNMB (glycoprotein nmb)
- GPX3 (glutathione peroxidase 3)
- GSN (gelsolin)
- GSTM3 (glutathione S-transferase mu 3)
- HBB (hemoglobin subunit beta)
- HCAR3 (hydroxycarboxylic acid receptor 3)
- HLA-DQA1 (major histocompatibility complex, class II, DQ alpha 1)
- HLA-DQB1 (major histocompatibility complex, class II, DQ beta 1)
- HLTF (helicase like transcription factor)
- IFI27 (interferon alpha inducible protein 27)
- IFI6 (interferon alpha inducible protein 6)
- IFITM1 (interferon induced transmembrane protein 1)
- IGFBP2 (insulin like growth factor binding protein 2)
- IGFBP3 (insulin like growth factor binding protein 3)
- IGFBP5 (insulin like growth factor binding protein 5)
- IGFBP7 (insulin like growth factor binding protein 7)
- IL1R1 (interleukin 1 receptor type 1)
- ISG15 (ISG15 ubiquitin like modifier)
- ITGAV (integrin subunit alpha V)
- KDM3A (lysine demethylase 3A)
- LAMP2 (lysosome associated membrane protein 2)
- LGALS3BP (galectin 3 binding protein)
- LRRC17 (leucine rich repeat containing 17)
- LTBP1 (latent transforming growth factor beta binding protein 1)
- MAGEA3 (MAGE family member A3)
- MAN1A1 (mannosidase alpha class 1A member 1)
- MECOM (MDS1 and EVI1 complex locus)
- MEIS2 (Meis homeobox 2)
- MFAP5 (microfibril associated protein 5)
- MMP1 (matrix metallopeptidase 1)
- MMP9 (matrix metallopeptidase 9)
- MXI1 (MAX interactor 1, dimerization protein)
- MXRA5 (matrix remodeling associated 5)
- MXRA7 (matrix remodeling associated 7)
- MYLK (myosin light chain kinase)
- NDRG1 (N-myc downstream regulated 1)
- NPR1 (natriuretic peptide receptor 1)
- NR4A2 (nuclear receptor subfamily 4 group A member 2)
- OPTN (optineurin)
- P4HA1 (prolyl 4-hydroxylase subunit alpha 1)
- PDGFRA (platelet derived growth factor receptor alpha)
- PIK3IP1 (phosphoinositide-3-kinase interacting protein 1)
- PLCB1 (phospholipase C beta 1)
- PLIN1 (perilipin 1)
- PLPP3 (phospholipid phosphatase 3)
- PLPPR4 (phospholipid phosphatase related 4)
- PRAME (PRAME nuclear receptor transcriptional regulator)
- PRKAR2B (protein kinase cAMP-dependent type II regulatory subunit beta)
- PRKCI (protein kinase C iota)
- PTGS1 (prostaglandin-endoperoxide synthase 1)
- QPRT (quinolinate phosphoribosyltransferase)
- RBP4 (retinol binding protein 4)
- REEP5 (receptor accessory protein 5)
- RGS5 (regulator of G protein signaling 5)
- RNASET2 (ribonuclease T2)
- RPL31 (ribosomal protein L31)
- SC5D (sterol-C5-desaturase)
- SDC2 (syndecan 2)
- SELENOP (selenoprotein P)
- SEMA3C (semaphorin 3C)
- SERPINF1 (serpin family F member 1)
- SFRP4 (secreted frizzled related protein 4)
- SH3BP5 (SH3 domain binding protein 5)
- SLC25A36 (solute carrier family 25 member 36)
- SPARCL1 (SPARC like 1)
- SSR4 (signal sequence receptor subunit 4)
- STC1 (stanniocalcin 1)
- SULF1 (sulfatase 1)
- TFPI (tissue factor pathway inhibitor)
- TGFBR3 (transforming growth factor beta receptor 3)
- TIMP3 (TIMP metallopeptidase inhibitor 3)
- TMEM14B (transmembrane protein 14B)
- TMEM45A (transmembrane protein 45A)
- TSPAN7 (tetraspanin 7)
- TYROBP (transmembrane immune signaling adaptor TYROBP)
- VTCN1 (V-set domain containing T cell activation inhibitor 1)

Decreased expression (80):
SLIRP, CDK7, PPP4R3A, MRPL12, ZBTB18, SMCO4, MALL, GCH1, AKAP1, TYMS, RGS2, RXYLT1, ASCC3, ATP1B1, NUP62, POLE2, KRT23, NFIB, CDC25B, MCM7, NOP56, MUC5B, MCM4, AURKA, RPS11,
HOXC6, CSE1L, PSMG1, BAZ1A, RNPS1, TXLNA, IMPA2, FOSL1, TRIP6, S100A2, FABP5, IGFBP4, MCM5, ATP6V1D, CLTA, ARHGEF2, SPINK1, TIPIN, CCNA2, EIF5A, WEE1, DDIT4, LMNB1, KRT7, HSPH1,
ERH, SUV39H1, PCNA, MICALL1, TOP2A, EIF2S1, TBL1X, RAE1, HNRNPA1, DNAJB1, JADE2, CD24, SFN, TRAPPC3, AKR1B10, CDC20, KRT15, MYBPC1, TIMM9, RFC2, ITPKB, NET1, ZDHHC6, FABP7, WDR6,
ALDH3A2, ELOVL6, HOXA5, HSPA8, LBR

Gene list: BRD-K43389698_BMS-387032_MCF10A_24_h_3.33_um
